Organism: Mus musculus (genes given as human orthologs)
Source: Harmonizome dataset RummaGEO Gene Perturbation Signatures
Set type: gene perturbation
Association: gene-gene perturbation associations by differential expression of genes across RNA-seq samples from NCBI GEO
Measurement: gene expression by RNA-seq

Increased expression (656):
AACS AAGAB ABCA1 ABCB10 ABCC9 ABCG1 ABCG8 ABHD6 ABHD8 ABLIM3 ACAA1 ACAA2 ACACB ACO1 ACOT11 ACOX1 ACP5 ACSL1 ACSL3 ACSL4 ACSS3 ACVR2B ACY3 ADAM11 ADARB1
ADD3 ADGRG2 ADH1C ADI1 ADIPOR2 ADRA1B ADRA1D AFMID AGMAT AHCY AK2 ALAS1 ALDH16A1 ALDH2 ALDH8A1 ALKBH7 AMIGO2 ANGPTL3 ANKRD27 ANKRD33B ANKRD46 ANP32A ANXA11 ANXA6 AOPEP
APOA4 APOC3 APOE AQP1 ARF5 ARHGAP24 ARHGAP35 ARHGEF16 ARHGEF19 ARL4D ARL6IP1 ASAP1 ASPDH ATG16L2 ATL2 ATP5MC2 ATP6V0A2 ATP6V1G1 AZIN1 BCO2 BDNF BHLHE41 BKGD BLVRB BMF
BMP1 BMP2 BMP5 BNIP3 BRIP1 BST2 C12orf57 C2CD2 C6orf132 C6orf62 CA12 CA5A CAPN12 CBX7 CCBE1 CCDC107 CCDC152 CCDC157 CCS CD1D CDC14B CDC42BPB CDC42BPG CDK18 CDS2
CEBPA CENPW CERT1 CHDH CHLSN CHPT1 CIAO2B CIART CISD1 CLCN2 CLEC4G CLK3 CLMB CLMN CLN8 CLSTN3 CMIP CMTM4 CNDP2 CNMD CNOT12 CNOT8 COASY COQ10B COQ8A
CPNE1 CPSF4L CRAT CREBL2 CRYBG2 CRYGN CSRP3 CTSE CYB5B CYB5R3 CYP19A1 CYP26A1 CYP26B1 CYP26C1 CYP39A1 CYP7A1 CYP8B1 CYS1 CYTH4 DACT2 DBP DCAF11 DCLK3 DCLRE1A DENND2B
DGAT2 DHCR24 DHRS7 DIAPH1 DIPK1A DIPK2A DLEC1 DLL1 DMAC2 DNAJB2 DNAJC13 DNASE1L3 DNASE2B DNMBP DOCK1 DOCK8 DOP1B DVL2 DYNLL2 E2F8 EDEM1 EDNRB EFNA3 EHD3 EHHADH
ELMOD3 ELOVL6 EMC8 ENTPD5 ERC1 ETFA ETFBKMT EVA1B EVC EXOC3L2 FABP7 FADS2 FADS6 FAM13A FAM167B FAM174B FAM221B FAM234B FAM3C FAM53B FAM81A FASN FBXO3 FBXO31 FDPS
FDX1 FEZ2 FGF1 FGGY FGL2 FHOD3 FKBP8 FLOT2 FN3K FOXA1 FOXF1 FOXJ2 FOXN3 FOXO3 FRRS1 FST FZD4 G6PC1 GAB1 GABARAPL1 GADD45A GAL3ST1 GALK1 GAS2L3 GATM
GCC1 GCDH GCK GDF10 GGA2 GGCX GGT6 GINS4 GJA4 GLRB GLRX GLT1D1 GM2A GMNN GOLIM4 GORASP1 GPAM GPAT2 GPAT4 GPD1L GPR135 GPR146 GPR162 GPT2 GRAMD1B
GRAMD2B GRB7 GREM2 GRIK2 GRIP2 GRTP1 GSAP GSE1 GSTT1 GTPBP3 GYPC GYS2 H1-0 H2AC19 H2AZ1 H2AZ2 HAAO HAMP HCN4 HDAC11 HDAC6 HDDC3 HDGF HEBP1 HECTD3
HES6 HHIPL1 HIC1 HIPK4 HMGCR HNRNPM HOOK2 HPD HPN HSD17B11 HSPA14 HSPA1A HSPA2 HSPB1 HYCC2 HYPK IGSF23 IL13RA1 IL1RN ILF2 ILK ILRUN INMT INSIG1 INSR
IPMK IRX3 ITGA3 ITPK1 ITPR1 KANK2 KDM5B KDR KIAA0040 KIAA0930 KIAA1671 KIFC2 KLC3 KLC4 KLF10 KLF12 KLF15 KYAT1 L2HGDH L3HYPDH LAP3 LDLRAP1 LEPR LGALS3 LHFPL2
LIMA1 LIPE LONRF1 LPCAT3 LPIN2 LRAT LRIT1 LRIT2 LRP2 LRP4 LRRC15 LRRC3 LRRC32 LTC4S LY75 LZTS3 MACO1 MAP2K3 MAP3K13 MAP3K14 MAPK14 MAPK15 MARCHF8 MARF1 MARVELD1
MB21D2 MCL1 MCOLN1 MFN2 MFSD6 MGST1 MIA3 MICALL2 MICOS10 MID1IP1 MIGA2 MINDY2 MINDY4 MKNK2 MLXIPL MOCOS MPPED2 MREG MSRB1 MSRB3 MTARC2 MTHFD1 MYCBP2 MYLIP MYO7A
NAB1 NADK2 NAPRT NDUFB3 NEK9 NES NFE2L1 NFIX NGEF NGF NHLRC2 NMRK1 NNMT NOTUM NPHS1 NPR2 NQO2 NR1D2 NR1H4 NR2C1 NRN1 NRP2 NTN1 NUDT12 OAF
OGDHL OLFML1 OPTN OR4K5 P2RY1 PANK1 PAOX PAPSS2 PAQR7 PARD3 PAX8 PCDH12 PCDHGC3 PCNA PCOLCE2 PCP4L1 PCYOX1 PCYT2 PDE4A PDE6A PDE9A PDK1 PDK2 PDP2 PDXDC1
PDXK PDZK1 PECAM1 PEX5 PEX6 PGM2L1 PGPEP1 PHF1 PICALM PIH1D1 PIK3C2B PIK3R1 PIP4P1 PKD2L1 PKLR PLA2G12A PLA2G15 PLCG1 PLEKHG3 PLK5 PLOD1 PLPBP PLXNB2 PLXNC1 PMM1
PMP22 PMVK PNPLA8 POR PPARA PPARG PPM1K PPP1R14A PPP1R15B PPP1R37 PPP1R3B PRKAG3 PRNP PROCA1 PRODH PRR13 PRR5 PSMA5 PSMA6 PSMB8 PSMD2 PSMD9 PTGES PTP4A1 PTP4A2
PTPA PYCR3 PYGL QDPR RAB20 RAB3D RAB43 RAB9A RABAC1 RABGGTA RAMP2 RAP2A RARB RBL2 RBM47 RBPMS2 RDX RELN REPIN1 REPS2 RETSAT RGN RHEB RNASEH2A RNASEH2C
RNF145 RNF186 RNF19B RORC RPL11 RPL12 RPL13A RPL17 RPL18 RPL31 RPL35 RPL36AL RPL5 RPRD1A RPS14 RPS23 RPS27A RPS3 RPS9 RSPH4A RUSC2 RYK SAR1B SARAF SDHA
SEC22C SEC61G SELENOK SELENOW SEMA4G SEPHS2 SEPTIN4 SETD3 SETDB1 SFT2D2 SFXN5 SH2D4A SH3BGRL SHMT1 SIRT3 SLA2 SLC12A7 SLC13A2 SLC15A4 SLC16A10 SLC16A11 SLC16A13 SLC19A2 SLC22A3 SLC25A42
SLC26A2 SLC27A2 SLC28A1 SLC29A1 SLC2A1 SLC2A5 SLC35F2 SLC36A4 SLC38A4 SLC43A3 SLC5A9 SLC6A5 SLC6A9 SMARCA2 SMIM1 SNRK SNTA1 SNTB1 SNX22 SORD SP8 SPATC1L SPEN SPHK2 SPRING1
SPRYD7 SSBP3 ST6GALNAC6 STARD10 STARD5 STK35 STRAP STXBP5L SWAP70 SYDE2 SYNE2 TBATA TBXA2R TCHH TDRD7 TEF TINAGL1 TIPE3 TK1 TLCD1 TLR5 TMC3 TMC6 TMEM135 TMEM171
TMEM184B TMEM25 TMEM254 TMEM51 TMPPE TMPRSS6 TNFRSF19 TNS1 TNS3 TOM1L2 TPBGL TPCN1 TPI1 TPPP TRAF4 TRHDE TRIB1 TRIOBP TSPAN12 TSPAN18 TSPAN7 TSPYL5 TTC17 TTC39C TTC7A
TTLL8 TWIST1 UBE2H UCK1 UEVLD UGT3A1 ULK4 UNC5B UPP2 USF2 USP50 VAC14 VCL VEGFA VNN1 VPS37B WEE1 WNT2 WWC1 XYLB YKT6 YPEL5 ZAN ZBTB45 ZC3H7B
ZCCHC2 ZDHHC13 ZFYVE1 ZFYVE21 ZHX2 ZNF703

Decreased expression (429):
A1BG, AASS, ABCA2, ABCA5, ABCB11, ABHD17C, ACMSD, ACOT6, ADAMTSL3, ADGRF1, ADGRL2, ADGRL3, ADH4, ADORA1, ADRB3, AGXT, AHCTF1, AHR, AK4, AKAP6, ALAS2, ALB, ALCAM, ALDH1B1, ALPL,
AMACR, AMDHD1, AMT, ANG, AOX1, APCS, APOA1, APPL1, ARF6, ARFGEF2, ARHGAP18, ARHGEF3, ARHGEF37, ARL2BP, ARSG, ASGR2, ASNS, ASPHD1, ASS1, ATAD2B, ATP8B1, B4GALNT1, BAIAP2, BBS1, BCAP29,
BCHE, BCOR, BLNK, BRAF, C11orf24, C16orf96, C1orf116, C2orf72, C5, CACNA2D4, CALD1, CAPN10, CAPN3, CAPRIN1, CBR1, CCDC122, CCND1, CD84, CDK6, CENPM, CEP170, CERS6, CFAP61, CFAP69, CFI,
CHD1L, CHD7, CHIC1, CHURC1, CLDN1, CLIC3, CLN5, CLU, CNDP1, CNOT6, COL26A1, CP, CPNE8, CRIP2, CRLS1, CROT, CRYBB3, CTH, CTNND2, CTSC, CYP2U1, DBNDD2, DCHS2, DENND5B, DIP2B,
DIP2C, DLGAP1, DNAH1, DNAJB7, DNMT3B, DNTT, DPH5, DPH6, DPY19L3, DSPP, DUS1L, DUSP8, EFCAB8, EIF2B4, ELF5, ELOVL2, ELOVL3, ENC1, ENHO, EPB41, EPHA1, EPPK1, EPS8L2, ERBB4, ERO1B,
ETNK2, ETNPPL, EVA1A, EXT1, FAM135A, FAM181B, FAM20A, FAM222A, FAM47E, FBXL17, FGA, FGD4, FGFR2, FMO2, FMO3, FMO5, FN1, FNDC3B, FOXA2, FOXP4, FOXR1, FRMD4B, FUT8, FYB2, FZR1,
G6PC2, GABRB1, GCLC, GCLM, GCNT2, GDAP2, GIMD1, GJD4, GLDC, GLUD1, GLYCTK, GNL3L, GNRHR, GPC4, GPLD1, GPRC5C, GRAMD1C, GRK4, GRM1, HABP2, HAL, HAPLN1, HCRTR2, HECTD2, HELZ,
HES1, HGFAC, HGSNAT, HJV, HLCS, HMGA1, HPGDS, HPX, HSD17B6, HSF2, HTATIP2, IFIH1, IGF1, IHH, IKBKE, IL33R, INPP5F, IRAK1BP1, IRF2BP2, ITGA5, ITIH1, ITIH2, ITIH3, JAKMIP2, KCNK10,
KDELR1, KDM2B, KLF3, KLF5, KLHDC7A, KLHDC8A, KLKB1, L3MBTL3, LACC1, LAMTOR1, LARS2, LBP, LCAT, LCN12, LDLRAD2, LHX6, LNX2, LRATD2, LRP5, LRRC69, LRRC74B, LRTM2, LYPD1, LYPLAL1, MAB21L3,
MAD2L2, MBNL3, MBTPS2, MCMBP, MCMDC2, MIA, MICU2, MME, MMP14, MPP1, MPPE1, MRAP, MS4A2, MTNR1A, MYO1C, MYO1E, NAGLU, NEK6, NET1, NF1, NFASC, NOCT, NOSTRIN, NPHP1, NR0B2,
NR1I2, NT5DC3, NUDCD1, NUP210, NWD1, NXNL2, OCSTAMP, ONECUT2, OPCML, OPN3, OR10S1, OR13J1, OR51A7, OR9A2, OTUD1, PARP2, PAXX, PCGF6, PEMT, PFKFB2, PGAP1, PITX3, PKIB, PLA1A, PLCL2,
PLEKHB2, PLG, PLPP5, PNRC1, POMK, PPIB, PPP1R3C, PPP3CC, PPP4R3A, PPP4R4, PRDX4, PRKAB1, PRKAB2, PRKD3, PRLR, PROS1, PROSER2, PROX1, PRRG1, PSMA1, PTGDS, PTPN22, PTPN4, PTPN9, QNG1,
QSOX1, RAB11FIP4, RAB32, RAPGEF4, RASGRF1, RASL11B, RC3H2, REN, RFXANK, RHOD, RIF1, RIPOR2, RNASE12, RNASE4, RNF144A, RNFT1, ROR1, RRBP1, SAMD15, SCAI, SCAMP1, SCAMP5, SCAND1, SCARB1, SDC2,
SEC24D, SELENOI, SEPTIN11, SERPINC1, SERPIND1, SERPINF2, SERPING1, SETD4, SFPQ, SFXN4, SH3BGRL2, SHB, SHFL, SHISA8, SHLD2, SHPK, SIK1, SKIL, SLC10A2, SLC15A1, SLC16A1, SLC16A6, SLC17A4, SLC1A4, SLC25A15,
SLC25A22, SLC25A25, SLC25A43, SLC26A4, SLC2A2, SLC30A10, SLC30A4, SLC34A2, SLC37A1, SLC39A4, SLC3A1, SLC41A2, SLC51B, SLC66A1, SLC67A1, SLC6A13, SLC6A6, SLC7A11, SPATA2L, SPIC, SRGAP2, SRRM4, ST3GAL1, ST8SIA3, STEAP3,
STYX, SYNE1, SYT11, TAFA2, TARM1, TBCK, TCF7L2, TFF1, TIGIT, TLCD4, TM6SF2, TMC7, TMED7, TMEFF2, TMEM141, TMEM165, TMEM176A, TMEM176B, TMEM179, TMEM184C, TMEM217B, TMEM63A, TMEM72, TMEM98, TMPRSS2,
TNK1, TRIM17, TRRAP, TSC22D3, TTPA, TTYH1, TUBB2A, TUBGCP5, TUFT1, TXNDC5, TYSND1, UNC13D, UNG, USP6NL, VTCN1, WFDC12, WSB1, YOD1, ZAP70, ZBTB37, ZDHHC21, ZGLP1, ZNF239, ZNF280C, ZNF281,
ZNF385A, ZNF512B, ZNF518A, ZNF800

Gene list: GSE149075_3_v_5_foxa2_mouse
rna seq wt gw4064 liver age 8 12 weeks vs rna seq foxa2 ko t09 liver age 8 12 weeks (RummaGEO, )
Study: GSE149075
Link: https://rummageo.com/term-search?q=GSE149075
